# CPC014 PC3 24H-BRD-K04923131-10.0

Organism: Homo sapiens
Source: Enrichr library LINCS L1000 Chem Pert
Set type: genes differentially expressed after treatment with a drug or compound
Resource: https://clue.io/

Up-regulated or higher (18):
- ADH5 (alcohol dehydrogenase 5 (class III), chi polypeptide)
- BTF3P11 (basic transcription factor 3 pseudogene 11)
- C2CD5 (C2 calcium dependent domain containing 5)
- CYP2W1 (cytochrome P450 family 2 subfamily W member 1)
- DDX4 (DEAD-box helicase 4)
- GDI2 (GDP dissociation inhibitor 2)
- IDH2 (isocitrate dehydrogenase (NADP(+)) 2)
- KDM4A (lysine demethylase 4A)
- KRT5 (keratin 5)
- LILRB3 (leukocyte immunoglobulin like receptor B3)
- MAB21L1 (mab-21 like 1)
- PLSCR2 (phospholipid scramblase 2)
- SLC22A1 (solute carrier family 22 member 1)
- SLC29A1 (solute carrier family 29 member 1 (Augustine blood group))
- SLC30A10 (solute carrier family 30 member 10)
- SNCA (synuclein alpha)
- TRAM2 (translocation associated membrane protein 2)
- YKT6 (YKT6 vesicular SNARE protein)

Down-regulated or lower (29):
- ACAA2 (acetyl-CoA acyltransferase 2)
- ADAM17 (ADAM metallopeptidase domain 17)
- AFM (afamin)
- AKT1 (AKT serine/threonine kinase 1)
- AP1M2 (adaptor related protein complex 1 subunit mu 2)
- AURKA (aurora kinase A)
- BABAM2 (BRISC and BRCA1 A complex member 2)
- BGN (biglycan)
- BHLHE40 (basic helix-loop-helix family member e40)
- BMP7 (bone morphogenetic protein 7)
- C2CD2 (C2 calcium dependent domain containing 2)
- CALM1 (calmodulin 1)
- CAPNS1 (calpain small subunit 1)
- CAPRIN1 (cell cycle associated protein 1)
- CCHCR1 (coiled-coil alpha-helical rod protein 1)
- CDKN2D (cyclin dependent kinase inhibitor 2D)
- COPZ1 (coat protein complex I subunit zeta 1)
- CREB3L1 (cAMP responsive element binding protein 3 like 1)
- DENR (density regulated re-initiation and release factor)
- DICER1 (dicer 1, ribonuclease III)
- EID1 (EP300 interacting inhibitor of differentiation 1)
- ESRRA (estrogen related receptor alpha)
- HNRNPH2 (heterogeneous nuclear ribonucleoprotein H2)
- IGHM (immunoglobulin heavy constant mu)
- LINC00574 (long independently transcribed non-coding RNA 574)
- LYRM1 (LYR motif containing 1)
- PLEKHH3 (pleckstrin homology, MyTH4 and FERM domain containing H3)
- RAP1GAP (RAP1 GTPase activating protein)
- STAT5B (signal transducer and activator of transcription 5B)
